# CPC006 RKO 6H-bjm-ctd2-9-10.0

Organism: Homo sapiens
Source: Enrichr library LINCS L1000 Chem Pert
Set type: genes differentially expressed after treatment with a drug or compound
Resource: https://clue.io/

Up-regulated or higher (118):
ACTL8, CDC20, APOO, ENTREP3, AGO2, GNL3L, ENC1, HSPH1, ATP6V1E1, TALDO1, CASP6, ADRA2B, NUSAP1, CD55, CRHR1, GTF2H2B, STX1A, FGFR4, EPB41L2, NOP14-AS1, CCL18, HDC, PIP4K2C, ADAM28, ITGB6,
CLDN7, CASP5, ACSL1, NOS3, DHRS7, EMC7, EIF4B, RNGTT, PNMA2, DMD, STXBP1, BNIP3L, CYP1A2, ELAVL2, CYP2R1, MAP3K7, DNTTIP2, ATP2C1, MVB12B, CEBPD, CEP72, ZXDC, ITGA5, DBT, BABAM2,
EZH1, DICER1, OCM2, NR4A3, CD244, TANC2, XPNPEP2, DIDO1, ACTL7B, WASHC3, IL22RA1, ARID5B, RAP1GAP, CD84, EIF4E, AQP1, HTR2C, CORO1A, PKP3, TAF4, FGFR2, CHMP4A, ADAM11, CCL25, CLEC16A,
ACO2, ZWINT, NOX4, ARL4A, NR1H2, KIF5C, FCHSD2, PAX8, CCN2, ZWILCH, PHKB, GZMA, ADCY2, SHB, ATXN10, ZNF586, FOXRED2, GUF1, LEPR, HDGFL3, CERS4, ITGBL1, ZXDB, DYNC1LI1, BAD,
DLEC1, HLA-C, TBC1D1, VAV3, AFM, CCL17, ALDH3A2, ITGB5, DOCK5, BCL7A, ADAMTS8, NAV2, APPBP2, GRIK1, LRRC14, CARMIL1, EPB41L3, ATP2B3

Down-regulated or lower (110):
CLEC1B, COLGALT2, PPIG, ZNHIT1, DNPH1, BMAL1, HOXA11, IFFO1, SLC30A10, APLNR, PLXNB1, PLSCR4, CYP3A43, SLC38A6, FASTKD5, BIRC3, CYP2A7P1, SPN, AHNAK, AGL, HLF, HRH3, ZNF84, IL16, CCL5,
DNAJC7, ABCB6, HTRA1, SPPL2B, FLJ11292, PLS3, ANAPC5, HOXD11, PRY, TBC1D16, SLC38A7, GZMK, HAVCR1, CACNB1, NPHS2, RPL31, KPNA6, KIF22, SLC22A1, SERPINB3, PLXNA1, ZNRF4, HEBP1, SRPK3, ZP2,
PLXDC1, DTNA, ZRSR2, DYNC2LI1, TIMM17B, ZNF93, AGPAT1, SMYD3, ZPBP, RFPL2, ZNF839, IFT122, DCAF8, DECR2, POP5, ERC2, PLSCR2, ACTL6A, SPINK2, KDSR, NMT1, SQLE, RNASEH2A, ALDH9A1, DAXX,
NPHS1, HOXD12, KNOP1, FUT6, SLC35E2A, ADARB2, ANKRA2, RANBP9, DCAF6, POLR1HASP, PODXL, RIMS2, CEACAM5, FOXN2, KRT4, IGF2R, SLC25A14, HLTF, SLC29A1, KBTBD11, DPY19L2P2, ALDOA, CAND1, SEC63, JAM2,
ATP2B2, RPL18, POLR3F, PTPN6, PLP1, EGFR, SSTR3, SIKE1, KCNA2, RFX1
